CPC005 MCF7 24H-cercosporin-10.0
Homo sapiens, Enrichr library LINCS L1000 Chem Pert

Set type: genes differentially expressed after treatment with a drug or compound
Resource: https://clue.io/

Up-regulated or higher (84):
AASS ABCA1 ABCF2 ACAA2 ACSBG1 ACTG1 ADH5 AKR1B1 ALDOB AMDHD2 APBB2 APOE AQP1 ARHGAP12 ARID5B ASB4 ASMTL ASRGL1 ATP2B1 ATP5F1D BAHCC1 BAP1 BNC2 C11orf71 CACNA1I
CACNG4 CAPG CCDC25 CCL25 CCND2 CD244 CEP76 CHD8 CHRNA9 CPD CPED1 CRYGB DDX31 DNAH9 DNAI2 DPF2 DTL EDEM3 EIF4E2 ENDOU ERLIN1 ESR1 FOXC2 GDI2 GLP2R
GPR107 HEBP1 HEMK1 HLF HLTF HNF4G HNRNPAB HOMER2 IL21R ITCH JPT2 KRT5 LAP3 MAIP1 NABP1 NPAT OGFRL1 PAX4 PKP3 PLCE1 PNP PPP2R5D PRY PTK2B RAD50
REEP5 RERE SOX11 TAF4 UBE2C UBQLN2 URI1 WASHC3 ZNF148

Down-regulated or lower (36):
ADAM5 ADCK2 APRT ASB1 ASPH ATP6V1D BBLN CALR CAPN3 CAPNS1 CAPRIN1 CASP10 CBFA2T2 CHD3 CHST3 COPB2 CRYBB1 CTTN CYP1A1 DAXX DBP DHRS2 DUSP3 EGFR EVA1B
FBRS FCER2 FLAD1 GFI1B LBR LINC03124 LSR MEF2C MSH6 RETREG2 WIPF2
